Organism: Homo sapiens
Source: Enrichr library LINCS L1000 Chem Pert
Set type: genes differentially expressed after treatment with a drug or compound
Resource: https://clue.io/

Up-regulated or higher (132):
CD8B, GNAI2, NFIB, NFATC3, CTTN, LDHC, ALDH1B1, CRISP1, C10orf95, PPIG, DPM2, NPTN, KAT2B, IGF1R, HTR2C, PPP2R5D, KAT7, CCDC86, HFE, ISYNA1, AGL, GHR, COL18A1, PROS1, TCP11L1,
DBH, PTPRC, CYP2A6, COPS8, DST, PLPBP, IDS, BAX, C11orf71, NR3C2, CYP2E1, BNIP3, AP1S1, ANK2, RELB, COPS7B, NCR3, ARID4B, ALG12, CD163, HTR3A, MCOLN1, AVP, PTPRF, ADCYAP1,
DNAH3, MXI1, ORC1, DUSP22, PATJ, CXCR5, MTMR7, HERC6, PRCP, ITGB4, CTSS, CA12, LAMA3, GBE1, TAF7L, DDR1, KRT31, ACTL7A, NBR1, DHRS12, AMDHD2, MRPL15, POU3F2, CNTNAP2, PPP6R1,
MAPKBP1, ATXN2L, ATXN10, PRPF18, LHCGR, FBXO24, GRN, AP2B1, ALDH3A2, MEIS3P1, TAF9B, ABCA6, GAPVD1, ARHGEF18, MAP3K4, XK, NR3C1, PLS1, CEP57, CTNNA1, CEP170, CCNA1, ACOT9, CRH, EPHA3,
LAMP2, KHDRBS3, CEP85, ATRX, ZNF821, TNS2, ATN1, CALCRL, COCH, PRY, KCNA2, RASA1, CREBL2, ARHGAP28, TGFB2, CCDC144A, CFH, APEH, RAB3GAP2, CCNA2, DYNC1LI2, DNASE1L3, DUSP1, ABCC3, MELK,
GPAA1, ECE2, EXOG, ADH5, SLC11A2, MAP2K2, APOC1

Down-regulated or lower (110):
- ACO2 (aconitase 2)
- ASGR1 (asialoglycoprotein receptor 1)
- RECK (reversion inducing cysteine rich protein with kazal motifs)
- ACSBG1 (acyl-CoA synthetase bubblegum family member 1)
- TRIO (trio Rho guanine nucleotide exchange factor)
- CDK5RAP3 (CDK5 regulatory subunit associated protein 3)
- RNASEH2B (ribonuclease H2 subunit B)
- ATP2C1 (ATPase secretory pathway Ca2+ transporting 1)
- TUBB6 (tubulin beta 6 class V)
- CD4 (CD4 molecule)
- KCND3 (potassium voltage-gated channel subfamily D member 3)
- ERAP1 (endoplasmic reticulum aminopeptidase 1)
- CD3G (CD3 gamma subunit of T-cell receptor complex)
- BRD3 (bromodomain containing 3)
- KBTBD2 (kelch repeat and BTB domain containing 2)
- JMJD6 (jumonji domain containing 6, arginine demethylase and lysine hydroxylase)
- ATG2A (autophagy related 2A)
- DNAH17 (dynein axonemal heavy chain 17)
- CMKLR1 (chemerin chemokine-like receptor 1)
- DTX3 (deltex E3 ubiquitin ligase 3)
- B3GALT1 (beta-1,3-galactosyltransferase 1)
- BAHCC1 (BAH domain and coiled-coil containing 1)
- GPR161 (G protein-coupled receptor 161)
- GABRP (gamma-aminobutyric acid type A receptor subunit pi)
- TMCO1 (transmembrane and coiled-coil domains 1)
- SUB1 (SUB1 regulator of transcription)
- RGS10 (regulator of G protein signaling 10)
- DAXX (death domain associated protein)
- PCM1 (pericentriolar material 1)
- TRAPPC6A (trafficking protein particle complex subunit 6A)
- EIF3M (eukaryotic translation initiation factor 3 subunit M)
- PSMF1 (proteasome inhibitor subunit 1)
- ALDOC (aldolase, fructose-bisphosphate C)
- MNAT1 (MNAT1 component of CDK activating kinase)
- CHRNA6 (cholinergic receptor nicotinic alpha 6 subunit)
- DYRK1B (dual specificity tyrosine phosphorylation regulated kinase 1B)
- METTL4 (methyltransferase 4, N6-adenosine)
- HFE (homeostatic iron regulator)
- HLA-DMA (major histocompatibility complex, class II, DM alpha)
- TSPAN3 (tetraspanin 3)
- HBB (hemoglobin subunit beta)
- ASMT (acetylserotonin O-methyltransferase)
- STAT5B (signal transducer and activator of transcription 5B)
- PUM2 (pumilio RNA binding family member 2)
- PDE4DIP (phosphodiesterase 4D interacting protein)
- PRDX6 (peroxiredoxin 6)
- CISD1 (CDGSH iron sulfur domain 1)
- DDR1 (discoidin domain receptor tyrosine kinase 1)
- ADCY2 (adenylate cyclase 2)
- RFX5 (regulatory factor X5)
- PRB1 (proline rich protein BstNI subfamily 1)
- DNAJC4 (DnaJ heat shock protein family (Hsp40) member C4)
- DOCK6 (dedicator of cytokinesis 6)
- DMAC2L (distal membrane arm assembly component 2 like)
- CROCC (ciliary rootlet coiled-coil, rootletin)
- CSPG5 (chondroitin sulfate proteoglycan 5)
- RFC2 (replication factor C subunit 2)
- GABRQ (gamma-aminobutyric acid type A receptor subunit theta)
- GNPAT (glyceronephosphate O-acyltransferase)
- TFDP1 (transcription factor Dp-1)
- ACTN2 (actinin alpha 2)
- AGK (acylglycerol kinase)
- ATP2A3 (ATPase sarcoplasmic/endoplasmic reticulum Ca2+ transporting 3)
- OXA1L (OXA1L mitochondrial inner membrane insertase)
- AP1M2 (adaptor related protein complex 1 subunit mu 2)
- PVRIG (PVR related immunoglobulin domain containing)
- FAM32A (family with sequence similarity 32 member A)
- RPN1 (ribophorin I)
- AATF (apoptosis antagonizing transcription factor)
- NOSIP (nitric oxide synthase interacting protein)
- NOC2L (NOC2 like nucleolar associated transcriptional repressor)
- ALPK1 (alpha kinase 1)
- EPHA3 (EPH receptor A3)
- AGER (advanced glycosylation end-product specific receptor)
- NUSAP1 (nucleolar and spindle associated protein 1)
- HROB (homologous recombination factor with OB-fold)
- DMP1 (dentin matrix acidic phosphoprotein 1)
- ZNF232 (zinc finger protein 232)
- FAM184A (family with sequence similarity 184 member A)
- EIF4A1 (eukaryotic translation initiation factor 4A1)
- LINC01565 (long independently transcribed non-coding RNA 1565)
- EYA2 (EYA transcriptional coactivator and phosphatase 2)
- GRIA3 (glutamate ionotropic receptor AMPA type subunit 3)
- IL17RC (interleukin 17 receptor C)
- CYP2A7P1 (cytochrome P450 family 2 subfamily A member 7 pseudogene 1)
- APC2 (APC regulator of Wnt signaling pathway 2)
- VPS72 (vacuolar protein sorting 72 homolog)
- CASP3 (caspase 3)
- AGPAT5 (1-acylglycerol-3-phosphate O-acyltransferase 5)
- PTPRJ (protein tyrosine phosphatase receptor type J)
- DEGS1 (delta 4-desaturase, sphingolipid 1)
- PRDM14 (PR/SET domain 14)
- CDV3 (CDV3 homolog)
- FGA (fibrinogen alpha chain)
- CEP135 (centrosomal protein 135)
- DBP (D-box binding PAR bZIP transcription factor)
- ACTR2 (actin related protein 2)
- HUS1 (HUS1 checkpoint clamp component)
- UFM1 (ubiquitin fold modifier 1)
- RPAP1 (RNA polymerase II associated protein 1)
- FBXO11 (F-box protein 11)
- ATP9A (ATPase phospholipid transporting 9A)
- ADAM22 (ADAM metallopeptidase domain 22)
- CDC14A (cell division cycle 14A)
- ARHGAP32 (Rho GTPase activating protein 32)
- HEMK1 (HemK methyltransferase 1, mitochondrial release factors N(5)-glutamine)
- ARL2BP (ARF like GTPase 2 binding protein)
- CCDC25 (coiled-coil domain containing 25)
- PPP2R3C (protein phosphatase 2 regulatory subunit B''gamma)
- ARHGAP25 (Rho GTPase activating protein 25)

Gene list: CPC013 MCF7 6H-BRD-K11663430-10.0
